Silodosin_NCI-H1792
Homo sapiens, Harmonizome dataset Tahoe Therapeutics Tahoe 100M Perturbation Atlas

Silodosin perturbation in NCI-H1792 cell line (Tahoe Therapeutics)

Set type: drug perturbation
Association: gene-drug perturbation associations by differential expression of gene following drug perturbation
Measurement: gene expression by RNA-seq

Increased expression (100):
- PCBP2 (poly(rC) binding protein 2)
- HSP90B1 (heat shock protein 90 beta family member 1)
- KDM2A (lysine demethylase 2A)
- SOD2 (superoxide dismutase 2)
- UBA6 (ubiquitin like modifier activating enzyme 6)
- FAM13A (family with sequence similarity 13 member A)
- PLOD2 (procollagen-lysine,2-oxoglutarate 5-dioxygenase 2)
- PABPC1 (poly(A) binding protein cytoplasmic 1)
- UBR5 (ubiquitin protein ligase E3 component n-recognin 5)
- ZNF292 (zinc finger protein 292)
- AKAP12 (A-kinase anchoring protein 12)
- PHLDA1 (pleckstrin homology like domain family A member 1)
- MEF2A (myocyte enhancer factor 2A)
- P4HB (prolyl 4-hydroxylase subunit beta)
- SDK1 (sidekick cell adhesion molecule 1)
- LDHA (lactate dehydrogenase A)
- APLP2 (amyloid beta precursor like protein 2)
- IGFBP3 (insulin like growth factor binding protein 3)
- NAMPT (nicotinamide phosphoribosyltransferase)
- SERPINE1 (serpin family E member 1)
- CANX (calnexin)
- EDIL3 (EGF like and discoidin domains 3)
- GOLGA4 (golgin A4)
- JMJD1C (jumonji domain containing 1C)
- ERO1A (endoplasmic reticulum oxidoreductase 1 alpha)
- FNDC3B (fibronectin type III domain containing 3B)
- SIK3 (SIK family kinase 3)
- FTH1 (ferritin heavy chain 1)
- PIAS2 (protein inhibitor of activated STAT 2)
- RBPJ (recombination signal binding protein for immunoglobulin kappa J region)
- HNRNPA1 (heterogeneous nuclear ribonucleoprotein A1)
- WAC (WW domain containing adaptor with coiled-coil)
- HELZ (helicase with zinc finger)
- FN1 (fibronectin 1)
- MACF1 (microtubule actin crosslinking factor 1)
- COPA (coat protein complex I subunit alpha)
- TXNIP (thioredoxin interacting protein)
- XPO1 (exportin 1)
- BNIP3 (BCL2 interacting protein 3)
- SUCO (SUN domain containing ossification factor)
- AKAP9 (A-kinase anchoring protein 9)
- PARP8 (poly(ADP-ribose) polymerase family member 8)
- HUWE1 (HECT, UBA and WWE domain containing E3 ubiquitin protein ligase 1)
- RNF145 (ring finger protein 145)
- PDIA6 (protein disulfide isomerase family A member 6)
- PPP1R15A (protein phosphatase 1 regulatory subunit 15A)
- RPS2 (ribosomal protein S2)
- BIRC3 (baculoviral IAP repeat containing 3)
- PDK3 (pyruvate dehydrogenase kinase 3)
- FHIP1A (FHF complex subunit HOOK interacting protein 1A)
- BNIP3L (BCL2 interacting protein 3 like)
- TFG (trafficking from ER to golgi regulator)
- NUP58 (nucleoporin 58)
- TTC3 (tetratricopeptide repeat domain 3)
- ANO6 (anoctamin 6)
- USP3 (ubiquitin specific peptidase 3)
- PPFIBP1 (PPFIB scaffold protein 1)
- ADAM9 (ADAM metallopeptidase domain 9)
- PDIA3 (protein disulfide isomerase family A member 3)
- NFAT5 (nuclear factor of activated T cells 5)
- BBX (BBX high mobility group box domain containing)
- DST (dystonin)
- ANKIB1 (ankyrin repeat and IBR domain containing 1)
- RAB27B (RAB27B, member RAS oncogene family)
- STC1 (stanniocalcin 1)
- COG5 (component of oligomeric golgi complex 5)
- PTEN (phosphatase and tensin homolog)
- RERE (arginine-glutamic acid dipeptide repeats)
- TENT5A (terminal nucleotidyltransferase 5A)
- EIF4B (eukaryotic translation initiation factor 4B)
- UACA (uveal autoantigen with coiled-coil domains and ankyrin repeats)
- ATP13A3 (ATPase 13A3)
- VEGFA (vascular endothelial growth factor A)
- LOX (lysyl oxidase)
- ASCC3 (activating signal cointegrator 1 complex subunit 3)
- LRBA (LPS responsive beige-like anchor protein)
- CXCL8 (C-X-C motif chemokine ligand 8)
- HSP90AB1 (heat shock protein 90 alpha family class B member 1)
- TP53BP1 (tumor protein p53 binding protein 1)
- ANKRD28 (ankyrin repeat domain 28)
- PHF21A (PHD finger protein 21A)
- ZZZ3 (zinc finger ZZ-type containing 3)
- PNISR (PNN interacting serine and arginine rich protein)
- ITCH (itchy E3 ubiquitin protein ligase)
- ZEB1 (zinc finger E-box binding homeobox 1)
- GPRC5A (G protein-coupled receptor class C group 5 member A)
- RIOK3 (RIO kinase 3)
- ITPR1 (inositol 1,4,5-trisphosphate receptor type 1)
- PTBP2 (polypyrimidine tract binding protein 2)
- MAP2K1 (mitogen-activated protein kinase kinase 1)
- PLIN2 (perilipin 2)
- MED13L (mediator complex subunit 13L)
- DPYD (dihydropyrimidine dehydrogenase)
- HYOU1 (hypoxia up-regulated 1)
- MED13 (mediator complex subunit 13)
- SETD5 (SET domain containing 5)
- JARID2 (jumonji and AT-rich interaction domain containing 2)
- KTN1 (kinectin 1)
- DLG1 (discs large MAGUK scaffold protein 1)
- OPTN (optineurin)

Decreased expression (100):
- CD55 (CD55 molecule (Cromer blood group))
- VIM (vimentin)
- TMSB10 (thymosin beta 10)
- OSMR (oncostatin M receptor)
- NCOA7 (nuclear receptor coactivator 7)
- IER3 (immediate early response 3)
- PITPNC1 (phosphatidylinositol transfer protein cytoplasmic 1)
- GAPDH (glyceraldehyde-3-phosphate dehydrogenase)
- TRIO (trio Rho guanine nucleotide exchange factor)
- MT2A (metallothionein 2A)
- TPT1 (tumor protein, translationally-controlled 1)
- FAM20C (FAM20C golgi associated secretory pathway kinase)
- CD44 (CD44 molecule (IN blood group))
- RAP1B (RAP1B, member of RAS oncogene family)
- SIPA1L1 (signal induced proliferation associated 1 like 1)
- RBMS3 (RNA binding motif single stranded interacting protein 3)
- HSPA5 (heat shock protein family A (Hsp70) member 5)
- RPS19 (ribosomal protein S19)
- NDRG1 (N-myc downstream regulated 1)
- NPC1 (NPC intracellular cholesterol transporter 1)
- RPLP1 (ribosomal protein lateral stalk subunit P1)
- PALM2AKAP2 (PALM2 and AKAP2 fusion)
- SPRED2 (sprouty related EVH1 domain containing 2)
- TM4SF1 (transmembrane 4 L six family member 1)
- NHS (NHS actin remodeling regulator)
- SLC38A1 (solute carrier family 38 member 1)
- BACE2 (beta-secretase 2)
- EXT1 (exostosin glycosyltransferase 1)
- ACTN4 (actinin alpha 4)
- GNAS (GNAS complex locus)
- RPS24 (ribosomal protein S24)
- ANXA2 (annexin A2)
- SERPINB9 (serpin family B member 9)
- RPL36 (ribosomal protein L36)
- RPL35A (ribosomal protein L35a)
- H1-0 (H1.0 linker histone)
- PDE4D (phosphodiesterase 4D)
- ZNF804A (zinc finger protein 804A)
- CSGALNACT1 (chondroitin sulfate N-acetylgalactosaminyltransferase 1)
- PAPPA (pappalysin 1)
- RPL23 (ribosomal protein L23)
- HERC4 (HECT and RLD domain containing E3 ubiquitin protein ligase 4)
- EGR1 (early growth response 1)
- GLCCI1 (glucocorticoid induced 1)
- MAP3K2 (mitogen-activated protein kinase kinase kinase 2)
- RPL34 (ribosomal protein L34)
- RALY (RALY heterogeneous nuclear ribonucleoprotein)
- HIF1A (hypoxia inducible factor 1 subunit alpha)
- RPL37A (ribosomal protein L37a)
- BASP1 (brain abundant membrane attached signal protein 1)
- RPLP2 (ribosomal protein lateral stalk subunit P2)
- MYC (MYC proto-oncogene, bHLH transcription factor)
- RPS29 (ribosomal protein S29)
- PTMA (prothymosin alpha)
- RPS6 (ribosomal protein S6)
- HMGA2 (high mobility group AT-hook 2)
- DDX5 (DEAD-box helicase 5)
- ZMYND8 (zinc finger MYND-type containing 8)
- GLIPR1 (GLI pathogenesis related 1)
- RPS21 (ribosomal protein S21)
- STAU1 (staufen double-stranded RNA binding protein 1)
- RAD51B (RAD51 paralog B)
- HNRNPH1 (heterogeneous nuclear ribonucleoprotein H1)
- NRP1 (neuropilin 1)
- RPL38 (ribosomal protein L38)
- RPS16 (ribosomal protein S16)
- TXNRD1 (thioredoxin reductase 1)
- ERN1 (endoplasmic reticulum to nucleus signaling 1)
- FRMD4A (FERM domain containing 4A)
- CTNND1 (catenin delta 1)
- HLA-B (major histocompatibility complex, class I, B)
- RPL32 (ribosomal protein L32)
- ZC3H12C (zinc finger CCCH-type containing 12C)
- RPS27A (ribosomal protein S27a)
- FTL (ferritin light chain)
- BPTF (bromodomain PHD finger transcription factor)
- DAAM1 (dishevelled associated activator of morphogenesis 1)
- RPL12 (ribosomal protein L12)
- SMAD2 (SMAD family member 2)
- VCL (vinculin)
- VDAC1 (voltage dependent anion channel 1)
- DNAJC1 (DnaJ heat shock protein family (Hsp40) member C1)
- RPL31 (ribosomal protein L31)
- WSB1 (WD repeat and SOCS box containing 1)
- COXFA4L3 (cytochrome c oxidase associated subunit FA4L3)
- ARF1 (ARF GTPase 1)
- ARHGAP5 (Rho GTPase activating protein 5)
- RRBP1 (ribosome binding protein 1)
- HELZ2 (helicase with zinc finger 2)
- CCNI (cyclin I)
- SLC25A37 (solute carrier family 25 member 37)
- EIF2S2 (eukaryotic translation initiation factor 2 subunit beta)
- STAT1 (signal transducer and activator of transcription 1)
- CYP1B1 (cytochrome P450 family 1 subfamily B member 1)
- LPP (LIM domain containing preferred translocation partner in lipoma)
- SEMA4B (semaphorin 4B)
- B4GALT5 (beta-1,4-galactosyltransferase 5)
- TEAD1 (TEA domain transcription factor 1)
- GOLGA3 (golgin A3)
- PTGS2 (prostaglandin-endoperoxide synthase 2)
